# N-acetyl-L-leucine-6462

Organism: Homo sapiens
Source: Harmonizome dataset CMAP Signatures of Differentially Expressed Genes for Small Molecules
Set type: small molecule perturbation
Association: gene-small molecule associations by differential expression of gene following small molecule perturbation
Measurement: gene expression by microarray

Increased expression (98):
ZNF750, SIX1, GJB3, PRKAR1B, SLC35A2, SPAG6, FCGR2C, IL18BP, QTGAL, SIRT5, MCTP2, NUP188, CCDC134, MUC6, KIF21B, NT5M, CLCN7, IFNAR1, EPM2A, TSC22D2, FSCN3, PCDH1, CA1, ERO1B, CD44,
CD86, ASPH, GABRB2, ADCY10, RASAL2, KCNMA1, RUNX1, PSMD5, ATP6V0A2, SLC24A1, TRA2A, RRP12, RPS4Y1, LRRFIP1, ZZEF1, PVR, CD8A, VSNL1, PKLR, SLCO2B1, APOL2, HBS1L, COA1, CLEC7A, KCNJ15,
PGAP4, LRRC23, CLEC4E, CFLAR, SAA3P, FOXP3, WHRN, LTB4R, COL3A1, PLTP, LRRN2, SLA, B3GNT4, CRHR2, OCM2, RGS11, CEACAM3, MMP16, IHH, PAX8, H3C7, NHLH2, MED14, PRIM2, LRP12,
PDE6B, AIM2, LEFTY1, RAC2, POMT2, NR1H4, TENM4, NKX3-2, BCO1, CSNK1G1, SLC5A12, ARL2BP, ANXA2P3, SAMD9, LRP2, ERAP1, MAPK10, AP4E1, CDH6, KIF5A, PLXNB3, USP46, INPP4A

Decreased expression (100):
- RNF19B (ring finger protein 19B)
- TTC4 (tetratricopeptide repeat domain 4)
- ASAP1 (ArfGAP with SH3 domain, ankyrin repeat and PH domain 1)
- ST3GAL1 (ST3 beta-galactoside alpha-2,3-sialyltransferase 1)
- SLC35C1 (solute carrier family 35 member C1)
- IRF2BP1 (interferon regulatory factor 2 binding protein 1)
- RNF31 (ring finger protein 31)
- KDM8 (lysine demethylase 8 (putative))
- STK16 (serine/threonine kinase 16)
- DYSF (dysferlin)
- ZNF428 (zinc finger protein 428)
- ZNF442 (zinc finger protein 442)
- PARP12 (poly(ADP-ribose) polymerase family member 12)
- KPNA4 (karyopherin subunit alpha 4)
- MED31 (mediator complex subunit 31)
- CXADR (CXADR cell adhesion molecule)
- HIVEP3 (HIVEP zinc finger 3)
- TIMM10B (translocase of inner mitochondrial membrane 10B)
- MAP3K6 (mitogen-activated protein kinase kinase kinase 6)
- SLC8B1 (solute carrier family 8 member B1)
- THBS3 (thrombospondin 3)
- CD3D (CD3 delta subunit of T-cell receptor complex)
- CA11 (carbonic anhydrase 11 (inactive))
- LY6G5C (lymphocyte antigen 6 family member G5C)
- SCMH1 (Scm polycomb group protein homolog 1)
- TMA16 (translation machinery associated 16 homolog)
- MCTP1 (multiple C2 and transmembrane domain containing 1)
- RELB (RELB proto-oncogene, NF-kB subunit)
- SECTM1 (secreted and transmembrane 1)
- WDR62 (WD repeat domain 62)
- ZNF492 (zinc finger protein 492)
- IGSF1 (immunoglobulin superfamily member 1)
- GBP2 (guanylate binding protein 2)
- XYLT2 (xylosyltransferase 2)
- IRF1 (interferon regulatory factor 1)
- DDIT3 (DNA damage inducible transcript 3)
- ANKZF1 (ankyrin repeat and zinc finger peptidyl tRNA hydrolase 1)
- CXXC4 (CXXC finger protein 4)
- PTPRE (protein tyrosine phosphatase receptor type E)
- ZNF506 (zinc finger protein 506)
- CCZ1B (CCZ1B vacuolar protein trafficking and biogenesis associated)
- IMPDH1 (inosine monophosphate dehydrogenase 1)
- ASPN (asporin)
- PTPRU (protein tyrosine phosphatase receptor type U)
- PLD3 (phospholipase D family member 3)
- CCDC85C (coiled-coil domain containing 85C)
- NR1H2 (nuclear receptor subfamily 1 group H member 2)
- LLPH (LLP homolog, long-term synaptic facilitation factor)
- PADI2 (peptidyl arginine deiminase 2)
- IFNGR2 (interferon gamma receptor 2)
- PRSS22 (serine protease 22)
- SYNC (syncoilin, intermediate filament protein)
- IL15RA (interleukin 15 receptor subunit alpha)
- MUL1 (mitochondrial E3 ubiquitin protein ligase 1)
- CHRM3 (cholinergic receptor muscarinic 3)
- NPTX1 (neuronal pentraxin 1)
- DAPP1 (dual adaptor of phosphotyrosine and 3-phosphoinositides 1)
- NECAP2 (NECAP endocytosis associated 2)
- CLSPN (claspin)
- ITPRID2 (ITPR interacting domain containing 2)
- LOC100287590
- NELL2 (neural EGFL like 2)
- SYNGR3 (synaptogyrin 3)
- HERC5 (HECT and RLD domain containing E3 ubiquitin protein ligase 5)
- MYBBP1A (MYB binding protein 1a)
- TOM1 (target of myb1 membrane trafficking protein)
- H4C4 (H4 clustered histone 4)
- PRELID3A (PRELI domain containing 3A)
- EGFL7 (EGF like domain multiple 7)
- KCNF1 (potassium voltage-gated channel modifier subfamily F member 1)
- PRDM14 (PR/SET domain 14)
- SMPD2 (sphingomyelin phosphodiesterase 2)
- RRP9 (ribosomal RNA processing 9, U3 small nucleolar RNA binding protein)
- LRRC8E (leucine rich repeat containing 8 VRAC subunit E)
- MCC (MCC regulator of Wnt signaling pathway)
- CEBPA (CCAAT enhancer binding protein alpha)
- APOD (apolipoprotein D)
- TLR5 (toll like receptor 5)
- MXD3 (MAX dimerization protein 3)
- ADAP2 (ArfGAP with dual PH domains 2)
- CAPRIN2 (caprin family member 2)
- INCENP (inner centromere protein)
- STRA6 (signaling receptor and transporter of retinol STRA6)
- TRPC4AP (transient receptor potential cation channel subfamily C member 4 associated protein)
- CLDN17 (claudin 17)
- GTF3C5 (general transcription factor IIIC subunit 5)
- LRP5L (LDL receptor related protein 5 like (pseudogene))
- A4GALT (alpha 1,4-galactosyltransferase (P1PK blood group))
- ADTRP (androgen dependent TFPI regulating protein)
- SERPINA3 (serpin family A member 3)
- VPS33A (VPS33A core subunit of CORVET and HOPS complexes)
- UBQLN4 (ubiquilin 4)
- FBXO2 (F-box protein 2)
- HOXC5 (homeobox C5)
- ZNF365 (zinc finger protein 365)
- NT5DC3 (5'-nucleotidase domain containing 3)
- ZNF623 (zinc finger protein 623)
- CABYR (calcium binding tyrosine phosphorylation regulated)
- BAG4 (BAG cochaperone 4)
- CLCN6 (Cl-/H+ antiporter 6)
